Organism: Homo sapiens
Source: Enrichr library LINCS L1000 Chem Pert
Set type: genes differentially expressed after treatment with a drug or compound
Resource: https://clue.io/

Up-regulated or higher (14):
IL27RA, ZNF821, ARHGAP33, ASAP2, IPPK, ZNF862, PNOC, HBB, VEGFA, PPP1R14B, KLHL27, PLA2G2E, SLC38A6, CLOCK

Down-regulated or lower (11):
- HUS1 (HUS1 checkpoint clamp component)
- RRP1B (ribosomal RNA processing 1B)
- ZNHIT6 (zinc finger HIT-type containing 6)
- AKR1A1 (aldo-keto reductase family 1 member A1)
- ZNHIT3 (zinc finger HIT-type containing 3)
- CEP57 (centrosomal protein 57)
- ESR1 (estrogen receptor 1)
- GDPD5 (glycerophosphodiester phosphodiesterase domain containing 5)
- ZNF79 (zinc finger protein 79)
- ITGB3BP (integrin subunit beta 3 binding protein)
- APEH (acylaminoacyl-peptide hydrolase)

Gene list: CPC015 MCF7 6H-mexitil-10.0
